Organism: Homo sapiens
Source: CM4AI KOLF21J CRISPRi Gene Perturbation Atlas, Harmonizome

Up-regulated genes (235):
CCDC117, TMEM225B, ANKRD30A, UROC1, TMBIM6, GUK1, IQCN, RRP1B, SLC27A2, KLF1, TECR, GPR85, WDR64, COXFA4L3, ANGPTL8, CD34, KRT34, CD6, KCNS2, CGB7, INTS6, C8orf74, SOWAHB, CDKN2A, ADAM2,
ANXA8, RPP38, LY96, TTYH1, WFDC10A, CLEC6A, CDKN2B, IL1R1, POM121L2, GCKR, USP26, FPR1, VAMP5, CD80, TCN1, MAMLD1, H2BC1, PCDHB11, NUTM2B, HSPB9, ENPP3, SIGLEC15, FPR2, CHADL, GOLGA6L9,
OOSP1, PGC, CLXN, EPGN, ANKRD22, GRAPL, DARS1, GNG8, PRKAR2B, DNAJB14, WFDC6, NXPE4, CCR6, NEXMIF, KCNJ4, PABPN1, CD4, VSX1, F2, NEURL3, MIDN, CELF3, DGCR2, VIPAS39, ANXA1,
SLC28A2, GLUD2, GIMAP4, CFAP299, KLK6, GSTT4, PAQR7, AIFM3, MOSPD1, LAMP3, UNC79, ANXA10, PRR18, ENDOU, ANKRD34A, SLC39A12, IL37, C1GALT1C1L, GMCL2, CALML6, SFTPB, CA5B, FAM124B, KRT23, LCN12,
DMP1, PTTG2, MYO1A, PXT1, CLDN9, DNAJC22, MAP1LC3C, CYCS, FAM86B2, PGM5, CTAGE4, CREB3L3, PLA2G12B, LYVE1, OR14A16, C5orf58, RGS8, RUNX3, RALGAPB, IRF5, GP5, GPR55, SLC45A4, GPR179, FLACC1,
SLC22A6, CR2, GPATCH8, SLX1A, PDCD7, SPINK13, DMRTB1, CNTF, DLL4, TAS2R19, RLBP1, SRGN, CFP, CEP295NL, GCM1, RHEX, NYAP2, TSPAN8, RFX6, EID2, PRSS48, IL33, CCDC152, OR1C1, ATCAY,
FRAT2, SH2D1B, HLA-DPA1, ELP1, FAM50A, CFL1, OR2AT4, CHRAC1, TGM6, MYOG, BCL2L15, PKDREJ, SPARCL1, NR0B1, PRSS35, ELAVL4, LGALS4, MEIOSIN, ZAR1, KCNQ1, LYL1, SGF29, IL17B, LTA, PDLIM3,
PSG9, TCAF2, ADGRF5, CBX8, CFB, KCNJ15, IL4I1, CATSPER3, MGAT4D, CD163, ZSCAN5B, GPR19, CLCN2, PLGLB2, TWF2, FAM216B, SYCP2, MEOX1, PIGK, SULT1A4, ACVRL1, FCAR, GDNF, ZNF207, FBXO40,
PDHB, A1CF, SLC2A6, KL, SAA4, TSPAN32, SLC7A3, ACBD4, SAMD5, PDF, MAP3K7CL, OPALIN, C10orf53, CDRT15L2, CCNB3, IRX1, ANKRD2, OTP, ZPBP, TMPRSS6, MAGEA12, ITGB6, NPIPA8, SPATA31C1, CELA3B,
CYSLTR1, TMEM235, CABP4, SNTA1, FKBP1C, ENTPD8, LMX1A, SLC25A31, ARX, STARD9

Silenced gene: HID1
